# MCF7 BARICITINIB 10UM 24H

Organism: Homo sapiens
Source: Enrichr library Sciplex Drug Perturbation Signatures 2025
Set type: genes differentially expressed after treatment with a drug or compound
Resource: https://jaspar.elixir.no/

Up-regulated or higher (499):
AAK1, ABCA2, ABL1, ABL2, ACLY, ACTG1, ACTR3, ADGRG6, ADRM1, AGAP1, AGPAT5, AKAP9, ALCAM, ANAPC16, ANAPC5, ANKRD13C, ANKS1B, ANLN, AP2M1, APTX, ARFGEF3, ARHGAP11B, ARL15, ARL6IP5, ARSD,
ARTN, ASCC3, ATP2B1, ATP2B4, ATP6AP1, ATXN7L1, B4GALT1, BABAM2, BASP1, BAZ2B, BCAP31, BCAS1, BCL2, BCL2L11, BCL9L, BPTF, BRI3BP, BRIP1, BTBD9, CABLES1, CADM1, CALCR, CALM1, CALR, CALU,
CAMSAP2, CANX, CAPN8, CAPNS1, CAPZB, CBX5, CCDC170, CD151, CD276, CD63, CD81, CD99L2, CDK5RAP2, CDR2, CELSR2, CENPB, CENPE, CENPP, CERCAM, CERT1, CFH, CLDN3, CLDN4, CLDN7, CLIP1,
CLNS1A, CLTC, CLU, CMSS1, CNIH1, COA1, COP1, COPS3, COX7A2, COX8A, CPT1A, CRACD, CREB3L2, CSDE1, CST3, CTNNA3, CTNND2, CTSB, CTSD, CXXC5, CYB561, DCAF5, DCAF7, DCLK1, DCP1A,
DDX24, DDX27, DENND5A, DFFA, DHCR7, DLG5, DNMT3A, DNPEP, DOCK6, DSCAM, DSPP, DST, DSTN, DTD1, DUT, ECHDC2, EEF2, EEIG2, EIF1, EIF2AK1, EIF4B, EIF5B, ELAPOR1, ENSA, EPCAM,
EPRS1, ERBB3, ERC2, ERRFI1, ESYT1, EXOC3, EXOC6B, FAM120A, FAM168A, FAM222B, FANCL, FASN, FDPS, FIGN, FLNA, FLVCR1, FOS, FOXN3, FOXP1, FPGS, FTH1, FUT8, GAPDH, GART, GCN1,
GDI2, GFRA1, GLG1, GNAI2, GOLGB1, GPRC5A, GRN, GSK3B, GTF3C1, HACD2, HDGF, HDGFL3, HIPK2, HIVEP3, HM13, HMGB1, HOMER2, HOOK3, HSBP1, HSP90AB1, HSP90B1, HSPA8, HSPD1, HYOU1, IARS1,
IER2, IER3, IGF2R, IMMP2L, INO80D, IQGAP1, IRF3, IRS1, IRX3, ITGB5, JPT1, JUP, KARS1, KBTBD2, KCNJ3, KDELR1, KDELR2, KDM5B, KLHL36, KRCC1, LAMTOR1, LAPTM4B, LARP1, LDLR, LGALS12,
LMAN2, LMNB1, LOC102724023, LONRF2, LPGAT1, LRMDA, LRP10, LRP1B, LY6E, MACC1, MACROD2, MALRD1, MAML3, MAN1B1, MAP4, MAPK6, MAPKAPK2, MARCHF6, MAST4, MAVS, MBD5, MBOAT7, MBTPS1, MCCC2, MECOM,
MED13L, MED23, METTL6, MGST1, MIDEAS, MINK1, MKI67, MLEC, MLXIP, MPZL3, MRPL13, MTDH, MYADM, MYDGF, MYH9, MYO16, MYO5C, MYO9A, NAALADL2, NAV1, NBEA, NBEAL1, NCOR2, NDUFB9, NEBL,
NECAB1, NEDD9, NFATC3, NIPBL, NLN, NOCT, NOS1AP, NRP1, NUCB2, NUMB, NUP155, ORAI2, OSBPL10, PABPC1, PAFAH1B1, PAK4, PAPSS2, PCBD2, PCDH7, PCNX4, PDE8A, PDIA6, PDPR, PGR, PHACTR2,
PHF3, PIGX, PLCB1, PLCB4, PODXL, POTEF, PPIB, PPP1R12A, PPP3CA, PRKAR2A, PRKCE, PRLR, PROC, PROSER2, PRR11, PRR12, PRRC2B, PRTG, PRXL2A, PSEN1, PSMA7, PSMB4, PTBP3, PTGES2, PTMA,
PTPRF, PTPRK, PTTG1IP, PUM2, PUM3, RACK1, RASGRP1, RASSF8, RBFOX2, RBMS1, RDX, REEP5, RERE, RERG, RHOBTB3, RHOC, RNF150, RNF169, RNF43, RNFT1, ROCK2, RPL10A, RPL11, RPL12, RPL13A,
RPL14, RPL15, RPL18, RPL19, RPL21, RPL23, RPL29, RPL3, RPL30, RPL31, RPL32, RPL35A, RPL37, RPL37A, RPL39, RPL4, RPL6, RPL7, RPL8, RPL9, RPLP0, RPLP1, RPS11, RPS12, RPS13,
RPS14, RPS17, RPS18, RPS2, RPS20, RPS21, RPS23, RPS24, RPS27, RPS27A, RPS3, RPS4X, RPS6, RPS7, RPS8, RPSA, RSL24D1, SACK1H, SARAF, SATB2, SCAI, SCAMP2, SCAP, SCARB2, SCD,
SELENOS, SERINC5, SF3B3, SFTPA2, SGCG, SH3BP5, SIN3A, SIPA1L1, SLC19A1, SLC25A25, SLC25A43, SLC30A5, SLC35E1, SLC39A6, SLC7A2, SLC9A7, SLCO3A1, SLK, SLX4IP, SMC3, SMURF2, SMYD3, SNRPB, SP3, SPAG9,
SPDEF, SPINT1, SPTBN1, SPTLC2, SPTSSB, SQLE, SRGAP2, SRP54, SRRM2, SSR1, SSR4, ST6GALNAC2, ST8SIA4, STRN3, STX16, STXBP5, SUCO, SUPT16H, SURF4, SYNPO2, SYT1, SYTL2, TACC2, TACSTD2, TAF2,
TAOK1, TASOR2, TAX1BP1, TBL1X, TBL1XR1, TCTN3, TFF1, TGOLN2, THBS1, THSD4, TIMP3, TM7SF2, TMBIM6, TMEM135, TMEM178B, TMSB10, TNPO1, TNRC18, TOB1, TOP2A, TPM4, TPR, TPRN, TPT1, TPX2,
TRAM1, TRIO, TRIP12, TRIQK, TRPS1, TSPAN12, TSTD1, TTC28, TTC3, TTF2, TUBB4B, TUBGCP2, TUFT1, TUG1, TUSC3, TXN2, TXNDC12, TXNIP, UBA6, UBE2H, UBE3A, UBE4A, UBN1, UBR1, UBR4,
UFL1, USP9X, UTRN, VCL, VEZT, VKORC1, VMP1, WDR45, WIPF1, XPNPEP3, XRCC5, YJU2B, YME1L1, YWHAB, YWHAZ, ZBTB35, ZFP64, ZGRF1, ZKSCAN1, ZMYND8, ZNF106, ZNF710, ZNF839, ZSWIM5

Down-regulated or lower (499):
ABCA3, ABCC5, ABR, ABTB2, ADAM10, ADAMTS19, ADAR, ADCY1, ADGRV1, ADIPOR2, ADNP, AFAP1, AHCYL2, AKAP8, ALKBH5, ANKMY1, ANKS1A, ANP32B, ANXA4, AP1G1, APBB2, APLP2, APP, APPBP2, APRT,
AREG, ARFGEF2, ARFIP1, ARHGAP10, ARHGAP26, ARHGAP35, ARID1A, ARID2, ARID4A, ARRB1, ASAP2, ASH1L, ASTN2, ATAD2, ATG4B, ATG7, ATIC, ATP6V0E1, ATP8B1, ATXN2, BAIAP2, BCAS3, BCAS4, BICD1, BIRC6,
BLM, BMP7, BMPR2, BRWD1, BTBD7, BTRC, C1QBP, CA12, CA4, CACNG4, CADPS2, CALM2, CAMK2D, CAMKMT, CAMTA1, CBR4, CCDC125, CCNC, CCND3, CCSER1, CCT3, CDC42SE1, CDK8, CDPF1, CELF1,
CELSR1, CHD6, CHLSN, CIAO1, CLASRP, CLOCK, CNKSR3, CNNM2, COL12A1, COL5A1, CPSF1, CRIM1, CSE1L, CSNK1G1, CSNK2A2, CSTPP1, CUL5, CUX1, CWC27, CYFIP1, DAAM1, DCDC2, DCTN4, DDX42, DDX56,
DGKH, DIAPH2, DIDO1, DLG1, DNAAF9, DNASE1, DNASE1L1, DNM2, DNMT1, DOCK5, DOCK7, DOCK8, DOCK9, DRC8, DTX3L, DYNC1H1, EHD1, EIF2AK2, EIF4E, EIF4G1, EIF4G3, ELAVL1, ELMOD3, ELOF1, ELP2,
EMP2, ENO1, EPB41, EPS15L1, ERBB4, EVL, EYA2, FAF1, FAM120B, FANCI, FBXO11, FER, FGF13, FNBP1, FRK, FRMD3, FRMD5, FRS2, FRYL, FUBP3, FYCO1, FZR1, G3BP1, G3BP2, GAN,
GATA3, GATAD1, GATAD2B, GDNF, GLB1, GLCCI1, GLI3, GLYR1, GMPS, GNA12, GNB1, GNPDA1, GON4L, GPATCH8, GPC6, GPD1L, GPHN, GPR107, GPR137C, GREB1L, GRHL2, GTF2I, H3-3B, HDAC2, HEATR5B,
HELZ2, HERC1, HERC4, HERC6, HIF1A, HLA-E, HMCN1, HNRNPD, HNRNPF, HNRNPR, HOOK1, HS3ST3A1, HSPB1, IFI27, IFI6, IFIH1, IFITM3, IGF1R, IGFBP4, IGFBP5, ILRUN, INPP4A, INPP4B, INVS, IP6K1,
IPO9, ISG15, ITCH, KANSL1, KAT6B, KDM2A, KDM7A, KIF13A, KRT18, KRT19, KRT8, KYAT3, LARGE1, LATS2, LGALS3BP, LIMK2, LLGL2, LLPH, LMX1B, LRBA, LRIF1, LRP11, LUC7L, LYPD6B, MACROD1,
MAGI3, MAN1A1, MAN1A2, MAP3K1, MAP4K4, MAPK3, MAPK9, MAPKAP1, MARK3, MARVELD3, MASTL, MBTD1, MCL1, MCM4, MDM2, MED12L, MGA, MGAT4A, MIPEP, MLLT3, MROH1, MRTFA, MSI2, MTCH2, MTCL2,
MTMR4, MUC1, MYBL1, MYO6, MZT2B, NAA16, NAP1L1, NAP1L4, NARS2, NBAS, NEDD4L, NELFCD, NFAT5, NFIB, NHSL1, NHSL3, NMRAL1, NMT1, NOP58, NPC2, NR1D2, NR2C2, NRCAM, NRG3, NRIP1,
NTN1, NUDT19, NUP98, NXNL2, OAS3, PACSIN2, PARD3B, PARD6B, PARP14, PARP9, PATJ, PBX1, PBX3, PCNX1, PCYT1A, PDLIM5, PDS5A, PDSS2, PDXDC1, PDZRN3, PHACTR4, PHC3, PIEZO1, PIK3R1, PIP5K1A,
PITPNC1, PKP4, PLEKHA7, PLSCR1, PMEPA1, PML, PNPT1, POGZ, POLE2, POLGARF, PPA1, PPM1D, PPM1E, PPM1G, PPM1H, PPP2R2D, PPP2R5E, PPP4R3A, PPP6R3, PRC1, PRKD1, PRKD2, PRKRIP1, PRRC2C, PSMD8,
PTDSS1, PTGES3, PTPRG, PTRH2, QKI, RAB11FIP3, RAB30, RAB5A, RABEP2, RABGAP1, RABGAP1L, RABL6, RALY, RAN, RAP1GDS1, RASA2, RBM39, RBM4, RBM8A, RC3H1, RC3H2, RCL1, RFC2, RFWD3, RFX7,
RHPN2, RIGI, RIPK1, RMND5A, RNASE12, RNASE3, RNF115, RNF168, RNF216, RPRD2, RPS6KB1, RRBP1, RSBN1L, RSF1, RSRP1, RTF2, RTN4RL1, RYK, SAMD9, SAP130, SAPCD2, SARS2, SBF2, SBNO1, SCD5,
SCUBE2, SEC11A, SEMA3C, SENP6, SERGEF, SESN1, SFXN2, SHANK2, SIPA1L3, SIRT1, SKA2, SLA2, SLC25A30, SLC35F5, SLC6A6, SLF2, SLMAP, SMAD3, SMARCA4, SMC4, SMC5, SMG1, SMG7, SNTB2, SOS1,
SOS2, SPATS2, SPG21, SPG7, SREBF2, SRPK2, SSH2, STAT1, STK24, STRBP, SUB1, SUGP2, SULF2, SUMF1, SUPT4H1, SYNJ2, SYTL4, TAF12, TAF15, TANK, TBC1D5, TBC1D9, TCF3, TCF7L1, TCF7L2,
TENM3, TENT2, TET2, THRB, TJP1, TJP2, TLK2, TLN2, TMCC1, TMEM150C, TMEM164, TMEM64, TMPO, TNPO2, TOGARAM1, TOM1L2, TRA2A, TRAPPC9, TRIM25, TRIM33, TRIM37, TRIOBP, TRPM7, TSC1, TUBD1,
TYW1B, UBA2, UBAP2, UBC, UBE2D2, UBE2D3, UBE2K, UBE2R2, UBE3C, UBE4B, UBL4A, UBR5, UBTF, UCP2, UGDH, UIMC1, UNK, USP25, USP32, USP34, USP37, USP48, USP8, VCP, VPS53,
VWA8, WAPL, WASL, WDR20, WWOX, WWP1, XIAP, XPOT, ZC3H18, ZC3HAV1, ZCCHC7, ZFAND3, ZFAND6, ZFHX3, ZMYM2, ZNF146, ZNF207, ZNF33B, ZNF398, ZNF638, ZNF654, ZNF821, ZNFX1, ZSWIM6
